Set: CPC017 ASC 24H-jak3 inhibitor ii-10.0
Species: Homo sapiens
Database: Enrichr library LINCS L1000 Chem Pert
Set type: genes differentially expressed after treatment with a drug or compound
Resource: https://clue.io/

Up-regulated or higher (73):
MGRN1, MYO1F, PGAM1, ANK1, AP1S1, NRL, AHCYL2, UCP3, INO80B, ITGBL1, COMT, CRB1, SYTL2, TGFBR2, ENPP1, MAP3K11, ITGA8, CACNA1I, IFNW1, ZNF407, ATP6V0E1, TCP10L, GRK6, PRKX, TADA3,
IPO7, RNF34, ATP6V0A1, CYP1A2, OGFRL1, ACTL7A, KCNQ2, CALHM2, NOX4, ASIC2, IL17RC, TLE6, CDC14B, TANC2, TMEM230, BNC2, LAMP2, NSUN5, HUS1, APMAP, BNIP3, LOC100170939, GABRP, HSPG2, KAT8,
CEP104, RPAP1, SGF29, PPIL2, CFLAR, FERMT2, ITGA2, ALG8, METTL4, ADCY9, TALDO1, MRPL15, RPS6KB1, B3GALT1, TBC1D1, NOC2L, CLEC16A, KCND3, ADGRG1, OR1D2, HLA-DRA, ADSL, NTRK2

Down-regulated or lower (33):
ADAM28, AP3D1, B4GALT7, BAD, BBX, BCR, BLVRA, BLZF1, CACNG5, DENND2D, DSP, ELK4, FGA, HMGCS1, IFNA2, IGFBP1, KLHL23, MTNAP1, MYL9, OXCT1, TGFB1, TIMM17B, TLE1, YJU2, ZNF783,
ZNF787, ZNF79, ZNHIT2, ZNHIT3, ZNHIT6, ZSCAN12, ZSCAN16, ZYX
